Organism: Homo sapiens
Source: Enrichr library LINCS L1000 Chem Pert
Set type: genes differentially expressed after treatment with a drug or compound
Resource: https://clue.io/

Up-regulated or higher (64):
ADH5, AGPAT4, AIRIM, AKR1C2, AMMECR1, APOE, APOOL, ARHGAP28, ARHGAP33, ARID4B, ARPC2, ASRGL1, ATXN1, BATF, BBIP1, C2CD5, CA12, CACYBP, CALM1, CASP6, CBFA2T2, CCHCR1, CD7, CDHR1, CDK2,
CHRDL1, CLPX, CMAS, CRISP3, CRK, CRY2, CTF1, CTTN, CYP2A7, DNAJC9, DNMT3L, DPT, DSG2, EGOT, ERGIC3, ERLIN1, FBXO9, GMNN, GNB5, GOLGA2, GYS1, HBB, HDGFL3, IGFBP1, ITCH,
KRT31, LHX1, LST1, NAXD, NOTCH1, NR3C1, NUP214, PTGES, PTK2B, RPL18, RPL39L, SMC1A, SNCA, TRIM13

Down-regulated or lower (40):
- TMEM109 (transmembrane protein 109)
- ABCG1 (ATP binding cassette subfamily G member 1)
- EPAS1 (endothelial PAS domain protein 1)
- EIF2S2 (eukaryotic translation initiation factor 2 subunit beta)
- ADAM17 (ADAM metallopeptidase domain 17)
- XBP1 (X-box binding protein 1)
- H2BC8 (H2B clustered histone 8)
- NEU2 (neuraminidase 2)
- LHCGR (luteinizing hormone/choriogonadotropin receptor)
- CCND2 (cyclin D2)
- ZSCAN12 (zinc finger and SCAN domain containing 12)
- ATP2B2 (ATPase plasma membrane Ca2+ transporting 2)
- ID4 (inhibitor of DNA binding 4)
- H3C12 (H3 clustered histone 12)
- NOLC1 (nucleolar and coiled-body phosphoprotein 1)
- COPZ1 (coat protein complex I subunit zeta 1)
- ATP6V0D1 (ATPase H+ transporting V0 subunit d1)
- ARID5B (AT-rich interaction domain 5B)
- TMEM230 (transmembrane protein 230)
- ADCK2 (aarF domain containing kinase 2)
- ITGA7 (integrin subunit alpha 7)
- TRMT5 (tRNA methyltransferase 5)
- HLA-DRA (major histocompatibility complex, class II, DR alpha)
- ASS1 (argininosuccinate synthase 1)
- BCL2L13 (BCL2 like 13)
- COL4A3 (collagen type IV alpha 3 chain)
- B3GAT3 (beta-1,3-glucuronyltransferase 3)
- CALU (calumenin)
- PTPRC (protein tyrosine phosphatase receptor type C)
- CDC42EP1 (CDC42 effector protein 1)
- CTTN (cortactin)
- LOC220594
- FADS3 (fatty acid desaturase 3)
- APMAP (adipocyte plasma membrane associated protein)
- GAPDH (glyceraldehyde-3-phosphate dehydrogenase)
- OGFRL1 (opioid growth factor receptor like 1)
- ETF1 (eukaryotic translation termination factor 1)
- ALG8 (ALG8 alpha-1,3-glucosyltransferase)
- CDC14B (cell division cycle 14B)
- ENPP1 (ectonucleotide pyrophosphatase/phosphodiesterase 1)

Set: CPC004 HA1E 24H-norpramin-10.0
